CPC001 VCAP 24H-bw-b 70c-10.0
Homo sapiens, Enrichr library LINCS L1000 Chem Pert

Set type: genes differentially expressed after treatment with a drug or compound
Resource: https://clue.io/

Up-regulated or higher (8):
ADCY2, AKR1C1, BABAM2, BLNK, CEP83, HCG4, HESX1, JADE2

Down-regulated or lower (14):
NPAS2, L1CAM, CCNC, ZFAND5, CXCR5, INPP5D, TBC1D1, ESR1, DTX2, NTRK2, TCFL5, FBXO9, PRPF18, LHX1
